# A549 ROXADUSTAT 10UM 72H

Organism: Homo sapiens
Source: Enrichr library Sciplex Drug Perturbation Signatures 2025
Set type: genes differentially expressed after treatment with a drug or compound
Resource: https://jaspar.elixir.no/

Up-regulated or higher (500):
SETBP1, PFKP, CFAP44, RIN2, CAPN2, LRMDA, SLC35H1, BMP6, TCF7L2, BICRAL, C1RL, DSTN, EPS8, VEZT, UBTD2, ZNF609, DNM2, ETV4, DSCAML1, AHNAK2, GYS1, BLTP1, PRAG1, FBXL20, RPS18,
DHRS3, RALGAPA2, RPS6, KLF3, LITAF, FBXO11, TNFSF15, DNM1, ALDH3A2, ARSD, SCRN1, PDE4D, CD109, ELL2, FCGBP, RNF145, KDM2A, DHX32, BIRC6, MLPH, ANXA2, TRMT2B, RAP1GAP2, SLC44A1, TSPAN14,
BNIP3, TMC7, RAPH1, KIAA0319L, YY1, PMEPA1, CDC42BPA, RASA2, ATL2, TOM1L2, GTF2IRD2B, TSG101, SMARCA1, FAM13A, ARHGAP18, FNDC3B, ITGB4, MIDEAS, SEC31A, BAIAP2L1, BICD1, GPRIN3, MYCBP2, CAPN8, ZSWIM5,
SOX4, STAU2, LRRK2, FHIT, PYGL, NFAT5, MYADM, FNBP1, IRF2BPL, RPL19, TTC19, ATP1B1, GLS2, MAPK8, SECISBP2, KDM3A, COL4A3, FAM13B, EGR1, GPRC5A, TLK2, ANGPTL4, PCGF5, CP, SMOX,
RAI14, MYO6, HLCS, PPCDC, ARF4, LAMA5, SPACA6, SLC41A2, PCED1B, TACC1, PLA2R1, PATJ, RNASE3, ARHGAP5, P4HB, LIPH, DENND5A, PTPRK, TET3, AFF1, HILPDA, PON2, RPL15, BMPR1B, CDK19,
TCP11L2, WIPF1, ZNF292, SEC23IP, DNAH5, ALCAM, EXOC6, PLAUR, RANBP9, GOLGB1, FGD6, CFH, DNAAF9, FNDC3A, DIAPH2, NRG1, DARS1, PIAS1, ABCG1, SMURF1, SPPL2A, POFUT4, TSLIG1, LRP10, TFRC,
TBC1D8, WIPI1, EML4, TPM4, NOSTRIN, PDE1C, VPS53, SHANK2, TRPC4AP, KCNK1, SSH1, RALGPS2, MYO5C, AKAP12, KDM5B, ATXN1, BHLHE40, NEDD9, GNB5, HPCAL1, UBE2V2, ABCC3, NUDCD3, ADGRG6, PLEKHG2,
RABGAP1, TBX18, LOXL2, RNF185, KLF7, LINGO2, RALGAPA1, CCDC91, NBR1, SH3D19, PKN1, LRRFIP1, BAZ2B, MACO1, GPD2, NAV1, TMTC2, MAP4K5, ITGAV, SHLD1, IQCJ-SCHIP1, SLK, PFKFB3, DYNC2I1, LRP5,
SH3KBP1, RPL13A, OPHN1, CATSPERE, IER5L, PACS1, COL5A2, SLC4A7, RPL18, PTBP3, ARL5B, SMAD2, PARM1, GPCPD1, RNF217, CAMSAP2, ERO1A, SLC38A2, KMT2E, APPBP2, TRIO, ERRFI1, SIN3A, LMNA, RPH3AL,
NR5A2, RHOQ, HDAC8, CAMK2N1, GRB10, P4HA1, TRA2A, WWTR1, POC1B, COL4A5, SOS1, VPS54, PSMD11, CDC42BPB, ITGA2, SESTD1, BICC1, WSB1, ENOSF1, ADRA1B, DUSP16, PAN3, CBFA2T2, PAPSS2, EFNA5,
PCDH9, AXL, MCCC1, MACROD2, PNISR, GRAMD1B, BMERB1, LHFPL2, REPS1, PAIP2, PDPK1, GOSR1, FAM107B, NR4A2, TTC3, TMEM156, ELOF1, MAP3K5, GOLM1, MAP3K2, RHPN2, THSD7A, NDRG1, IRAK2, MBTD1,
TFPI, MAGI2, NOVA1, CACNG8, MUC5AC, MYO1E, PPARG, AGTR1, SKIL, ZFHX3, PSEN1, ITGB5, SH3PXD2A, YWHAZ, MPRIP, CNOT11, SPATA6L, SMIM29, MYO1D, ARIH1, PRKAR1B, ANK3, LPGAT1, WDR20, PTPN12,
KANK1, CLIP4, TRIP12, KLHL5, CST1, SCD, PLOD2, PPP2R2A, ZFAND6, GRAMD1A, ABL1, PPP2R5E, CA12, BCAR3, SLC25A26, OSMR, RPS19, GNE, CDK13, NRAS, HERC4, CCDC33, LIMCH1, SVIL, ARHGAP12,
ARMH3, ZFP36L1, AKT3, DSPP, SLC33A1, NR3C1, WWP2, MTHFD1L, ANO6, CD55, TC2N, NEO1, UGDH, DLGAP4, PLPP3, GALNT15, BCAS3, TANC2, TGFBR1, DOCK5, CTBP2, SREBF2, HOOK2, MAP4, IGFBP3,
IL17RA, TIPARP, FN1, PGM2L1, OSBPL10, VIRMA, RAD51B, ZMYND8, PHLDB2, MYO9A, ZMAT4, SERPINE1, SLC35F5, HIP1, FMNL2, KDM4B, SMYD3, PER2, CACNA1D, EGFR, NPLOC4, AOPEP, DYNC1LI2, ELF2, C1GALT1,
TNFRSF10D, NR4A1, ZBTB4, INO80D, SLC6A6, ARHGAP26, HDAC5, ITPRID2, SERINC5, DENND4A, EDARADD, BMPR2, CLASRP, PLCXD3, ERC2, DDX42, ATRX, YAP1, TOP6BL, SLC16A3, SLC2A3, SLC17A5, DUSP5, TNRC18, AMIGO2,
CTNNA1, ESYT2, SMOC1, CCNY, ZNF704, FER, RBPMS, MUC5B, HIPK3, MNT, PRKCA, PPP4R1, EYA2, RERE, WDR26, NTN4, SFMBT2, NPAS2, NR4A3, ENAH, CYP24A1, ST3GAL1, UTRN, SMURF2, GBE1,
PABPC1, USP34, CHD6, GAREM1, MED14, GNPDA1, RBM39, MKLN1, APP, HECTD4, BTG1, HGSNAT, KMT5B, ACYP2, ENSA, STAT3, SEMA4B, FILIP1, TGIF1, MAP2K4, PLEKHH2, DDX17, PGK1, TBL1X, RNF216,
PLA2G4A, RASEF, PRKRIP1, CCNK, SEPTIN9, NEDD4, UBE2H, PHLPP2, CYB5B, SUSD1, DENND11, IER3, DST, PLPP1, UACA, UNC13B, PLCB4, TAF5L, ANXA4, PAFAH1B1, TCF25, PLD3, PTGS2, DENND4C, DAPK1,
THSD4, TAX1BP1, YAF2, SLC22A3, BNIP3L, ATXN7, NTMT1, LMCD1, TNS1, PTK2, TCP11L1, PXMP2, SREBF1, MTCL1, BTBD7, ZMYM2, DAPK2, NCOA6, ARHGEF28, ECD, TTC6, MAP3K15, UBAP1, LMBR1, EGLN1

Down-regulated or lower (500):
RUSC2, S100A4, TTF2, ARL15, AKR1C1, ACTN4, UBTF, RPL4, FTL, HSP90AA1, UBB, PHKB, ATG7, CEP83, PARD3, TTC1, NAP1L1, TMX2, BRAF, DOCK10, AKR1C2, PHF14, NF1, SETD5, TBC1D16,
SLC3A2, ANXA1, PKP4, SLC47A1, NMT1, MCM5, LARP4B, CLU, TRAF3, NFIA, ZNF367, SLC38A1, CXCL5, GNB1, ASPM, PDE3A, ZBTB20, HADHA, HSPA9, PTEN, FLNB, RBL1, USP32, FANCI, BRCA1,
FAF1, DHX9, PDS5A, MAGED1, TUBB4B, SNRPB, COX8A, OSBPL9, TOP2A, QRICH1, FNBP4, UBE2E2, QSER1, MAML3, PPP3CA, FTO, DCLK2, NCBP3, PTPRJ, EIF4G3, HSD17B12, ACACA, GCLM, LRP8, ECT2,
THADA, CEP128, SIPA1L3, CENPE, KIF13A, NUCKS1, COP1, PIR, SYNCRIP, CTSD, NFE2L2, SLMAP, ZNRF1, RPL39, HMGB1, PTGR1, RBM25, SYNE2, EIF2B3, KPNA4, RTF2, LARS1, RPLP1, EIF6, ALDH3A1,
EFTUD2, PTPRG, PDE7B, ITGB1, H1-10, RILPL1, RRP1B, TM4SF1, PLEKHA7, RBFOX2, MACF1, CMIP, EIF4B, KDELR1, AP1S3, COX6A1, NONO, FARS2, EXT1, PRDX1, AURKA, ZNF146, CUX1, ANP32B, CENPF,
FGG, KIF18B, SUCLG2, EIF3B, TM4SF20, EIF5B, TMSB10, KDM3B, CDC123, GMPS, EIF4G2, NAT8, SDC1, POLR2L, TUBGCP5, GPHN, CENPP, ASH1L, PHTF2, NPM1, TXNRD1, BLVRB, CEP350, TALDO1, RFWD3,
PREPL, DOCK4, RBM47, KIF5B, WWOX, LPP, H2AZ2, SNRNP70, PGRMC1, PHGDH, SUPT16H, CERS6, ABCC2, H3-3B, MLEC, FTH1, PLEC, VPS72, ARHGAP11B, MDN1, CSGALNACT1, ROBO1, DCAF7, PIF1, TUBA1B,
RUVBL2, RFX7, SIL1, MAP3K14, PFN1, AKR1B10, WDR62, MRPS34, FBXL17, EIF2AK2, SPATS2, CARMIL1, NUP155, ARID1B, MCM8, GABRB3, WDHD1, POLR2E, FARSB, AGFG1, ZNRF3, MAP3K20, MPZL1, EIF2S2, PDIA6,
ASAP1, CCDC138, EVI5, DDX56, KIF21A, HIF1A, ABL2, KIF4A, RPN2, VCP, RPL27A, CMTM8, CMSS1, ATP6V0E1, CLTC, NUP210, SLC39A11, IMMT, ORC5, UBR5, AGR2, RPL30, CUTA, PALLD, WWC1,
TMEM245, RPS29, IDH1, FRAS1, NUP214, RHOBTB1, TRAP1, AKR1C3, POLA1, TMEM120B, MRTFA, PACSIN2, HIPK2, HACD3, IQGAP1, ATE1, DLGAP3, STIP1, EIF3A, MZT2A, BAZ2A, SSR2, NCAPG2, DENND5B, CHD7,
CSDE1, PRKCE, CALR, CAMK2D, MSI2, TGFBR3, GPC6, PLCH1, NFATC2IP, SPIDR, L2HGDH, GLIS3, RPS3, EPB41L2, PTPRS, BAZ1B, DHX57, MARK2, MBD4, SLX4IP, SMC4, TRIM28, RNF213, NHSL1, IGF2BP3,
H4C3, TBC1D5, MAP7, PRICKLE2, CCDC88A, NSRP1, CASK, AP2A2, PBX3, GULP1, HSP90AB1, VPS41, TASOR2, FUS, MLLT3, NHP2, NQO1, NOTCH3, COXFA4, NSMCE2, TBCD, KSR1, TXN2, HECW1, ATAD5,
RPS2, WDR35, OLA1, KRT8, CHID1, UGGT1, CD44, CDK5RAP2, GDE1, MKI67, CNTN1, MELK, PARP4, LARP1, DPP8, UBL4A, IGF2R, ZNF518A, PRRC2C, TNPO1, BSG, PRKAR2A, SH3RF2, PLEKHA6, ABTB3,
PRKD1, FANCC, AK1, RBMX, CCT7, WNK1, IWS1, FYCO1, XRCC5, ARHGDIA, GSK3B, ATP9A, NT5C2, FOXK2, SLC4A2, MGST1, KRT7, TMSB4X, STIM1, PDIA4, MRPL45, SSH2, NCOA3, KRT81, NRCAM,
MTHFD1, TEAD1, ALDH1A1, CLIP1, PDE10A, G3BP2, MUSK, AHCY, CSE1L, SRBD1, CDK6, PARPBP, ATP5F1B, SEC11A, PRKDC, AFG2A, P3H2, SPG11, CENPK, GRB2, RPS21, PTGES3, AP2B1, FLNA, NCAPD2,
LAMB1, PRC1, YTHDC2, BRI3BP, CCND1, BLTP2, CAMKMT, ANP32A, GCNT2, STK32B, GDI2, GMDS, NCKAP5, UCK2, ATAD2, KRT18, BRD4, EEF1D, ZNF618, PIP4K2A, MMS22L, MYO10, ZNF644, FANCA, G6PC3,
PDE4B, SPRED2, TCF12, NCOA2, ITPR2, RTN3, TPX2, SLC7A11, EIF4G1, DCBLD2, CRTAC1, TAGLN2, PPIB, SMG6, DNAJC7, RAB10, STYXL1, ILRUN, SLC23A1, HACD2, CAVIN1, SRGAP1, ASPH, LRIG1, RBFOX3,
CHST11, ABCC1, SAE1, TM4SF4, GSPT1, UXS1, UBE2R2, MYOF, GTF2IRD1, LGR4, INVS, RPSA, KPNB1, PSD3, DNA2, C5, SND1, NARS2, MORC4, UGGT2, GPX2, JPT1, GOLIM4, GGA3, CLPTM1,
NEDD4L, CLDN2, PUM2, SQSTM1, TRAPPC12, CLOCK, DIAPH3, ATF6, SLCO3A1, REEP5, TMTC3, TRPM7, HSPD1, EMC7, CKAP5, TUBB, TUBD1, MED13L, MYO9B, FRYL, FAT1, NEIL3, FUT8, MCM4, DTL,
AARS1, HSP90B1, ZCCHC7, AAK1, KNTC1, PRR11, IGF1R, LIN28B, BPTF, PROCR, BRCA2, KNL1, RPL38, BRIP1, NOP2, FBXO22, DHDDS, TPR, ELOC, AREG, ANLN, HJURP, GSTP1, ARHGAP42, FADS2
